Organism: Homo sapiens
Source: Enrichr library L1000 Kinase and GPCR Perturbations
Set type: genes differentially expressed after knockdown, knockout, mutation or overexpression of the named gene
Resource: https://clue.io/

Up-regulated or higher (300):
BPNT1, PIN1P1, DPP3, KLHL4, HBE1, GFM1, ADGRB2, FEM1B, ASMT, TECPR2, MGC2889, EPCIP, RDX, ZBED1, ARPP19, C14ORF56, GLE1, SCGB1D2, RAB11FIP3, PRDM5, PABPC1, TCF7, GFI1, DOCK3, APLP2,
DGCR6L, CEP41, KRTAP2-4, STXBP5L, SHC3, WDR41, LHB, C1orf105, ENTPD2, SNCAIP, EXOSC1, ATG3, ZNF493, SLC18A3, LRRN2, NFATC2IP, DDX51, PGLYRP4, MED12, KLHL35, SBNO1, MAGEB1, KCNV1, SLC35A1, HUWE1,
CYSLTR2, GAA, RPL30, ELP1, MSH3, CKB, HP, SUGP2, KCNA4, FRAT2, UTS2, SMARCA4, SOX4, CES3, IL19, LRRC36, PSG11, TESC, DDA1, ATP8B3, TTLL5, TUBB7P, SUMO4, FAM182A, DNAH7,
PODXL2, ZNF189, CEP290, HBEGF, LOC100093698, TEC, DNAJC28, ZNF141, PLCXD1, ARSD, G3BP1, TMCO6, RAB4B, SOCS1, TCIRG1, KLF17P1, CPA2, GMEB2, ANXA11, CDC37, RPL23, TM4SF5, NAA60, DCAF13, PPP4R3B,
GPR143, ZCWPW1, SLC39A9, ANKRD36BP2, TRBC2, PP14571, SYT12, SSTR5, MAP7D3, ADCY10, AP3M2, TSFM, CRIP1, CYP2W1, SETDB1, MADCAM1, CCNK, MLXIP, GAGE1, CEP162, TRIM52, SPAG8, CLUL1, CCDC106, ZNF629,
GPR161, DNAH3, ZNF280B, KCNK13, NR2E1, SLC30A4, ASMTL, FLJ42627, PIGF, IL12RB1, LAMC2, KDM4D, KIR2DL5A, OR2S2, SP110, CAMK1G, LYRM9, UBL5, HHLA1, COL6A2, DKFZP547G183, NOP14-AS1, RDH8, TXNRD1, ATP5MG,
ANO3, TMEM94, SLIT1, CHRNA2, ZNF839, CCNJL, C2orf42, FAM135A, ZXDB, H2BC11, LLPH, RTF1, MICOS10P1, CCR8, SNORA21, RSL24D1, TREX2, MOB1A, PCDHGB6, ITM2C, ADAM3A, ZFX, LOC100507009, MTNAP1, APBB3,
EPOR, SLC1A1, MRPL22, CNNM1, PKNOX1, NEK1, MOGAT2, GNL3, TXK, TBCA, GABRB1, ALK, MMP27, KIF25-AS1, NPR3, PARP1, TREM1, CYBC1, RNF32, PPIP5K1, F2RL3, ABCD4, MEP1B, SLITRK2, CNOT2,
GPALPP1, OSBPL7, CFAP70, ESRRA, DNAI1, UBA52, CD1E, VN1R1, MORC2, USP29, ZNF287, FGF8, NADK, SHOX, CFAP46, CFHR5, SYN2, ADAM18, MVB12B, TAAR5, CSNK1D, LRRC37BP1, DKFZP434C153, RASSF1, NUP160,
PAGE1, IFT54, HSPA4, RAPGEF1, RPS4X, INSL5, DENND2B, TAS2R3, FEZF2, TEX2, SULT1E1, PRX, KAZN, TMEM8B, ZNF562, USP15, BAHCC1, ST20, UBE2Q1, TEKT2, MUC13, ACKR4, TSEN2, TONSL, PSG3,
NOTCH3, HOXA2, A4GALT, TUBB4A, RPP40, ELOC, CRYBA2, MOCS3, IL21, DUSP22, FAM204A, AVPR1A, DUX4L8, PRO2012, PREX2, GTPBP1, TEX28, STK4, FETUB, CCZ1, ZNF747, SYNPO, EFNB1, LOC220077, CRYGB,
RGS12, CYP2R1, TRPA1, TAS2R14, GRAMD1C, TAF9B, RPS24, GALR2, NR2F6, THPO, FAM182B, BLZF1, ADRA2C, NPPA, CBFA2T2, RGS7, TAF13, KHDC4, URI1, TAS2R10, DENND1C, CORO2B, NDUFB7, SPAM1, TAF1C

Down-regulated or lower (300):
ABCB9, ABCC2, ACO2, ACTN3, ADAMTSL2, ADRB2, AGMAT, ALDOC, ALOX12, ALOXE3, AMELY, ANAPC13, ANGEL2, ANKRD26, ANKS1B, APBA1, APBB1, APBB2, APEX1, ARGLU1, ATP8B2, ATXN7L1, BCKDK, BMP10, BNIP3,
BORCS6, C1QBP, CA5A, CACNA1S, CACNG1, CACTIN, CAPRIN1, CASQ2, CBLB, CCDC28B, CCDC57, CCDC9, CCR6, CDKN2B, CHST11, CLCN1, CLDN11, CLIC1, CNGB3, COA1, COL6A1, COMMD8, COQ10B, CPNE7, CREB3,
CSRP3, CT55, CTDP1, CTPS2, CTSS, CUL4B, CXCR3, CYP19A1, CYTH4, DARS2, DBH, DBNDD1, DCTN5, DDB2, DNAAF1, DNAH9, DNAJB4, DOCK9, DPF3, DPYSL4, DUS2, DZANK1, EIF2B1, EMC1, EML3,
ENDOU, FAM110D, FAM163A, FAM3A, FANCC, FBXL2, FBXO34, FBXO40, FBXO42, FCN2, FLT3LG, FMR1, FOXD2, FOXM1, FRMD8, FSTL4, GAPDH, GDNF, GFRA2, GGCX, GLI1, GLRA2, GLTP, GNL3LP1, GOLGA2P5,
GPATCH3, GPN2, GRB10, GREB1, GRIP2, GTF2H4, GUCA1B, GUCY2D, H3-4, H4C2, HJURP, HLA-DMA, HLA-DOA, HOXC13, HOXD9, HRC, HRH1, HSD17B14, HTR1D, IGHG1, IL7, ILKAP, INPP5B, INTS6, IPCEF1,
ITGA10, ITGA7, ITSN2, JMJD1C, KARS1, KCNC4, KCTD2, KIF3C, KIFBP, KIR3DX1, KLF8, KLHDC2, KLHDC4, KLHL18, KRI1, KRT37, KRT38, LAX1, LGALSL, LILRB1, LIMK1, LIPE, LOC730227, LOC80054, LSM5,
MBD3, MCAT, MCM6, MED16, MED31, MED8, MEPE, MFAP1, MGC2752, MIER2, MLH1, MLX, MMRN1, MRM1, MTERF1, MTF1, MTNR1A, MYCBP2, MYCT1, MYOF, MYOZ1, NEDD4L, NIPA2, NKRF, NOD2,
NRP2, NUDC, OAT, ODF1, OGG1, OLR1, OR10C1, OR1F2P, OR2H1, P3H3, PACSIN2, PAOX, PCDHA2, PCDHA5, PDCD6IP, PEG10, PELP1, PEX1, PFN1, PGRMC1, PIP5K1B, PKM, PLIN2, PLSCR1, PLXNC1,
POLDIP3, POLR2C, PPME1, PRELID3A, PRR16, PSMB6, PTDSS1, QPCTL, RAB2A, RAB30, RAB36, RAB3D, RABL3, RBMX, RCE1, RCN2, REC8, RECQL4, RFPL2, RIN1, RIT1, RMND5B, RNF8, RPS29, RRM2,
RRP7A, SAMD4A, SAMHD1, SARS2, SATB1, SCIN, SCLY, SCNN1G, SDHAF1, SEMA4F, SERPINB8, SFRP1, SGK2, SH2B2, SIRT1, SLAMF1, SLC35D2, SLC50A1, SLC5A5, SLITRK5, SMARCD1, SMG6, SMNDC1, SNPH, SNRPA,
SOCS3, STOML2, STRN, SURF2, SVIL, TBX6, TBXAS1, TCL1B, THADA, THOP1, TIMM10, TK1, TLK1, TLR1, TMEM106C, TMEM121, TMEM151B, TMEM160, TOP3A, TP53AIP1, TRIM14, TRIM27, TRIM3, TRPV2, TSPYL2,
TYMS, UBOX5, UBXN6, UGT8, UQCRC1, USP27X, UTP20, VPS37B, VSIG10, VWA7, WASHC4, WNT1, WNT16, WWTR1, YKT6, YWHAZ, ZBTB32, ZC4H2, ZIC4, ZNF174, ZNF3, ZNF410, ZNF576, ZPR1, ZWINT

Gene list: EDNRB knockdown 96h A549
